# CPC015 A549 24H-naproxol-10.0

Organism: Homo sapiens
Source: Enrichr library LINCS L1000 Chem Pert
Set type: genes differentially expressed after treatment with a drug or compound
Resource: https://clue.io/

Up-regulated or higher (81):
TATDN2, GNG5, IL13RA1, ASCL1, AHR, ACSL1, DTL, GULP1, ADAMTS8, CASC3, ING1, CHCHD7, ACAA2, C11orf71, ETV2, GDF10, STAT3, ARL4A, DGCR6L, GNL3L, ATP6V0E1, ATOSB, NIPSNAP1, UBQLN2, SHTN1,
ENC1, AKAP13, ADA, INF2, C6orf62, LHCGR, HSPA13, ATP5ME, APOE, EPHB2, P2RY13, DDB2, PPP6R1, GMDS, RAD50, CFLAR, TAF1D, CCDC177, ATP2B2, HRH3, STXBP1, KCNK7, MOG, RASGRF1, CCNB1,
ZNF451, NOL3, TRIM13, ANP32A, PKP3, CERS4, LCN2, GNRHR, CD4, DPYSL4, CEP83, LINC01565, ACKR4, PPIG, VPS26C, NPM1, ANXA11, HTR3A, CUL5, PPP2R3C, HS3ST3A1, ZSCAN32, ASB4, COL4A1, DDIT4,
DHRS12, B3GNT3, AKR1C1, ELAVL2, P4HTM, ARID5B

Down-regulated or lower (160):
ARL2, CEND1, SMYD3, CHRNA5, BCKDHB, GPD2, BAD, SACK1E, ZNF10, ALOX12B, PPP1R13B, CDC42EP3, GPATCH3, CHRNA6, CDH18, DAXX, EIF4EBP1, CLDN9, CYP2D6, TOR1A, HUWE1, ALX3, ASAH1, COX5B, PMAIP1,
CXCL1, FGF18, ARMC8, CD47, EIF4G1, KLHL35, ATP5MJ, TRPM3, PROS1, GPX7, COL5A1, STAT5B, KIF14, STX1A, DLX4, CRK, ANK1, YRDC, COX7C, GK, PTPRC, H2AC6, ELMO1, CLTA, APPBP2,
CDC14A, PAFAH1B3, FGFR2, BTN3A1, NPAS1, CUL4B, ARHGAP26, FERMT2, CDC14B, FGF14, H2AC4, APAF1, PRAMEF11, GFI1B, CCNK, TRAM2, SNCA, CCNC, KIFBP, CNIH1, CENPA, DBH, CNTLN, BHMT2, GRAMD1C,
CES3, CD84, CASKIN2, CDC23, H2AC8, GUCA2B, CDC16, ARHGEF40, ADCY1, ALOX12, TIMM17B, ABHD2, ARL1, GTF2A1, WASF3, DTNB, DBI, MELK, ASB1, AAK1, OXCT1, LAGE3, DUSP26, CPA2, CPNE6,
PRAMEF12, RRP8, CARMIL1, C2CD2, CIZ1, DEGS1, GUCY1A2, IRF5, ASTN1, NALF2, ADGRE3, AP1S1, MYL9, LDLRAP1, TFDP1, ABCF3, DNTTIP2, AP3S2, ARHGDIB, PRPF18, HMGCS1, GNB3, EED, AQP1, H3-3B,
ITPR1, SATB1, HNRNPC, EIF4B, SMC4, CDKL5, GABRG2, CLEC16A, FUBP1, DBN1, LSR, PSMB1, CDK16, ACOT13, BCL6, COA1, AMH, KIAA0485, CHRNG, GMPR2, IGHM, IL27RA, ZC2HC1C, CALR, ARHGEF10,
GINS3, JMJD6, DCAKD, ACTB, COMMD8, DHRS11, ASNS, ABCC6, SNHG20, ACTA1
